LJP005 MCF10A 3H-erlotinib-0.12
Homo sapiens, Enrichr library LINCS L1000 Chem Pert

Set type: genes differentially expressed after treatment with a drug or compound
Resource: https://clue.io/

Up-regulated or higher (40):
ADH1B AKR1B10 ALDH1A1 ALDH3A1 C1S CD48 CFD CLEC2B CSGALNACT1 CYP1B1 DCN EFEMP1 GJA1 GNG11 GYPC HOXC6 ID2 ITM2A JCHAIN KLF4 MDFIC MGP NLRP2 PDE4B PIR
RARRES1 RHOQ RPL38 SFRP1 SMARCA2 STOM TAC1 TMT1A TRAPPC6A TSC22D3 TSPYL5 TYRP1 UCHL1 VAV3 ZNF217

Down-regulated or lower (31):
- ACTN1 (actinin alpha 1)
- ANXA3 (annexin A3)
- AZGP1 (alpha-2-glycoprotein 1, zinc-binding)
- CCND1 (cyclin D1)
- CDKN2A (cyclin dependent kinase inhibitor 2A)
- CKB (creatine kinase B)
- DUSP4 (dual specificity phosphatase 4)
- DUSP5 (dual specificity phosphatase 5)
- DUSP6 (dual specificity phosphatase 6)
- EGFR (epidermal growth factor receptor)
- ENOPH1 (enolase-phosphatase 1)
- ETS2 (ETS proto-oncogene 2, transcription factor)
- F3 (coagulation factor III, tissue factor)
- FOSL1 (FOS like 1, AP-1 transcription factor subunit)
- HBEGF (heparin binding EGF like growth factor)
- HMGA2 (high mobility group AT-hook 2)
- HPCAL1 (hippocalcin like 1)
- LOC100505650
- MAFF (MAF bZIP transcription factor F)
- MET (MET proto-oncogene, receptor tyrosine kinase)
- MT1E (metallothionein 1E)
- MYC (MYC proto-oncogene, bHLH transcription factor)
- PHLDA1 (pleckstrin homology like domain family A member 1)
- SDC4 (syndecan 4)
- SERPINA1 (serpin family A member 1)
- SNX7 (sorting nexin 7)
- SPRED2 (sprouty related EVH1 domain containing 2)
- SPRY4 (sprouty RTK signaling antagonist 4)
- TACSTD2 (tumor associated calcium signal transducer 2)
- TTC3 (tetratricopeptide repeat domain 3)
- VEGFA (vascular endothelial growth factor A)
